FCRLB
Homo sapiens, Harmonizome dataset LINCS L1000 CMAP CRISPR Knockout Consensus Signatures

Fc receptor-like B. FCRL2 belongs to the Fc receptor family. Fc receptors are involved in phagocytosis, antibody-dependent cell cytotoxicity, immediate hypersensitivity, and transcytosis of immunoglobulins via their ability to bind immunoglobulin (Ig) constant regions (Chikaev et al., 2005 [PubMed 15676285]).[supplied by OMIM, Mar 2008] (NCBI Entrez Gene Database, 127943)

Link: https://ncbi.nlm.nih.gov/gene/127943
Set type: gene perturbation
Association: gene-gene associations by differential expression of gene A following perturbation of gene B
Measurement: gene expression by L1000 assay

Increased expression (248):
CXCL8, DKK1, STK10, IKBKE, DDX42, S100P, CX3CR1, COL11A1, PADI2, CD58, G3BP1, ALDH1A3, XIC, LCN2, POPDC3, SOX10, PLP1, TCN1, LTF, PROM1, ZIC1, MIA, RRAGD, BBOX1, SOX9,
MFAP3L, FGF1, GABRP, HSPA1A, KRT23, DSP, SNAI2, KCNJ15, GCH1, CNTN1, GPM6B, CCN2, CALML5, KRT7, THBS2, SORL1, ASPA, RCAN1, TNFAIP6, MGAM, SNAPC1, SLC7A11, IFRD1, OXA1L, ADD3,
TES, MYBPC1, KRT14, SERPINB2, SPRY2, PITX3, LGALS3BP, CAPN3, FABP7, CRISPLD2, F3, EVI2A, MBL2, KLF2, PPP1R15A, DERA, PYCARD, SNX7, ATG3, FMO1, PHACTR1, MYO1F, SRPX, PCSK1N, POSTN,
CEP170, DDIT3, PLXNC1, DHRS2, MBNL2, CAPRIN2, ARHGAP26, STEAP1, NPM3, ATP6V1B2, SLC1A1, FCGBP, PTPRZ1, OGFRL1, MAGEA3, SMURF2, PSMB9, FCGR3B, PMP2, TLR2, VNN2, RGS4, RGS2, POLR3G, ANKRD27,
SGCE, TKTL1, TRIM22, COL9A3, MUC5B, OCRL, VNN1, MYRF, GPR137B, S100A7, BAMBI, F2RL1, TSPAN8, TNFAIP2, PPIF, YRDC, SCG5, DDX10, SMC1A, TYRP1, ALCAM, ANXA10, BIRC2, IL1A, CREB3L1,
ROPN1B, PNMA2, GAS7, MYO1C, HSPA6, TGFA, DNAJB1, TRIB2, PLEKHB1, BCL2A1, SERPINA1, EIF5, MUC5AC, SERPINA3, PSMC3IP, ISG15, COL1A2, SMC6, SUPV3L1, MARCKSL1, ASCL1, TAC1, ADM, KDM6A, RUNX1,
HOMER3, AP1S2, HCLS1, USP32P2, FERMT1, PLAUR, MAGEA12, PLLP, S100B, H2AC6, FAIM2, ASS1, CHORDC1, IFI27, CSF3R, PCTP, SMCO4, CST7, HAL, SLC16A6, MMP11, NQO1, NPAS2, JUNB, C3,
TMEM14A, AQP9, NKG7, FOXC1, TRIM14, KRT81, CALCA, RNF128, WT1, DCHS1, GPX1, MICB, FOSL1, KLK6, RGS20, MYL1, ARID4B, IFIT1, MX2, TYR, PODXL, SLC23A2, FBXO2, THBS1, IRS2,
PRSS12, GPRC5B, USP18, S100A9, C1GALT1, VEGFA, CASP1, SERPINB8, PRF1, APOD, CXCL5, SH2B3, PTRH2, PHLDA1, AUTS2, TOMM20, CERS6, SGCB, NOTCH2NLA, LPXN, OLFML2A, ISG20, CD59, FPR1, PIK3CD,
KRT5, ICAM2, LPIN1, MYL12A, IER2, TLR5, FXR1, CHI3L2, CXCL1, MICAL2, KCNK12, TPM2, GDPD5, CAPN6, KLF10, NRXN2, DCT, P4HA1, DOCK4, RASSF1, ARHGDIB, UBE3C, SAT1

Decreased expression (249):
GNAS, SELENOP, LSM5, CHKB, VDAC1, MGLL, PLA2G2A, SCD, HSPB8, SCGB1D2, PLTP, TCF4, RPS4Y1, KDM5D, FHL1, GPX3, SDC2, CPM, TMSB15A, SLC38A1, EIF1AY, CA2, AKR1C3, AKR1C2, SFTPB,
ADGRF5, TMPRSS2, RASA4, TSPAN7, JCHAIN, CLIC2, SLC3A1, DACH1, SFTPA2, CD209, SFTPC, MAN2A1, MAOA, MECOM, FZD5, RTN1, ACKR3, GRB14, TPSAB1, ACTC1, SOX11, RNASE1, PCBP2, DPYSL3, TGM2,
DDAH2, ENPP2, TM4SF1, SCGB2A2, MAF, PBX1, ERG, TFPI2, MYH11, SQLE, DEFB1, ESD, ABCG1, AOC3, SETBP1, C7, CCND2, MRPS2, GRB7, CLEC3B, FOXF1, UCP2, ATP1B3, PRSS8, PTP4A3,
PDLIM3, MS4A4A, ITIH5, BRD4, TBC1D9, FILIP1L, CPE, COBLL1, CLU, CCL18, GPC3, GARS1, CES1, STON1, FGFR1, ESR1, DDX3Y, PLD3, YWHAB, GSN, CYP4B1, AKR1C1, VWF, NDNF, SLC26A3,
CRIP2, SMARCC2, PTGIS, CDS1, G6PD, CPA3, BANK1, RAI2, GOLM1, LRRFIP1, FASN, GABRE, ACKR1, NELL2, LAMA5, CCL21, ADGRL4, TFPI, BLNK, TOP6BL, MCOLN1, SLIT2, DNASE1L3, PHACTR2, SFTPD,
CLIC5, H1-2, ABCC5, MAFB, GIMAP6, HOPX, CD200, ACTB, PPA2, CDH5, CAV1, ST6GAL1, LGR4, SSR4, ZBTB16, ADH1B, GALNT12, TACSTD2, ACLY, IFT57, NME4, REEP1, DEGS1, VBP1, COL4A3,
PDE2A, RUBCNL, CASP10, CDC42, CEACAM5, DDR2, PTPRO, IGFBP5, AQP1, RBPJ, ZFPM2, ADGRL2, RBPMS, COLEC12, KRT8, EML1, FABP4, RETREG1, TBCA, SCNN1A, UBXN7, SYNPO, DLST, CBX6, ACTG2,
CCNG2, HACD3, GNG11, DSTN, CEACAM6, LMNA, TXN, GAL, KRT18, SELP, JCAD, TACC1, TCIM, CHRDL1, KAT6A, GORASP2, ZNF219, BACH2, GSPT1, ADIRF, SNTB2, CHN1, KCNK3, RBM47, NFE2L2,
EHD2, NPTX1, CS, FAM50A, PCGF2, ADIPOQ, MFAP4, CDA, CEP68, SLC25A1, PPP2R1B, IGF1, MRPL42, GDE1, BSG, RTL8C, ABCB6, LRIG1, CSRP1, DEPP1, CCL13, F13A1, PSMA6, MB, RGS5,
COL14A1, P2RY14, NPY1R, C1QB, CARM1, NETO2, CD52, DPT, CRTAP, CD93, WWOX, SIAH2, SCGB1A1, HEBP2, ADAT1, SH3GLB2, FUCA1, FOXO1, LAMP3, CAV2, CYC1, SH3BGRL, SYCP2, SUOX
